Set: AD-30-TH52_1uM
Species: Homo sapiens
Database: Harmonizome dataset NIBR DRUG-seq U2OS MoA Box Gene Expression Profiles
Description: Dose=1uM, 5-[2-Methoxy-5-(4-pyridinyl)phenyl]-2,1,3-benzoxadiazole, Phosphodiesterase PDE4D Inhibitors;TNF-alpha Production Inhibitors targeting PDE4D (Novartis, 18476105)
Link: https://pubchem.ncbi.nlm.nih.gov/compound/18476105
Set type: drug perturbation
Association: gene-drug perturbation associations by differential expression of gene following drug perturbation
Measurement: gene expression by RNA-seq

Increased expression (6):
- HSPB1 (heat shock protein family B (small) member 1)
- RABAC1 (Rab acceptor 1)
- ATOX1 (antioxidant 1 copper chaperone)
- RHOG (ras homolog family member G)
- RPL35 (ribosomal protein L35)
- PPDPF (pancreatic progenitor cell differentiation and proliferation factor)

Decreased expression (3):
FHL2, GLS2, CXCL14
